ZC3H7B
Homo sapiens, Enrichr library LINCS L1000 CRISPR KO Consensus Sigs

Set type: genes differentially expressed after knockdown, knockout, mutation or overexpression of the named gene
Resource: https://maayanlab.cloud/sigcom-lincs/#/Download

Up-regulated or higher (248):
NINL, RUNX1T1, DNMT1, GPR161, KIF2C, HNRNPM, SNRNP70, RANBP2, AHCYL1, EIF4H, MAGEA3, STC1, ACADVL, NKTR, KIF1A, CPE, TBX3, BTBD3, TTC3, EIF4G3, EDF1, PMP22, PILRB, KRT7, MTUS1,
FNBP4, COL5A1, IRS1, COL15A1, GPR20, TTC28, IFRD2, EHBP1, HNRNPH3, SCG2, CACNB2, DES, PBX3, REG1A, RBM25, INSL4, CDK5RAP3, SON, ELP1, BAZ2B, TAOK3, EIF3A, HNRNPDL, WWC3, FNBP1L,
ADAM10, CCDC86, COL1A2, ADGRL2, CDR2L, MPPED2, SERPINB4, PRKDC, NAV2, CYP26B1, FOXF2, GALNT7, FZD5, NUCLEOLIN, PITRM1, TIA1, OLFM1, STX1A, TRIM44, PSMD2, LRP4, PLPP3, SLIT2, ARG2, DST,
CYTH1, MAP3K5, AGAP1, PCSK1, APOLD1, ARGLU1, CDA, UPF3A, NASP, GAPDH, HNRNPA3, FCER2, RIN2, SPOCK1, SEMA6A, YES1, WNT5A, LMO3, MLEC, CCNB1, SMARCA1, IL11, NEFH, ANXA3, PNISR,
ARHGAP32, TRIP13, SGK1, DUOX2, DROSHA, TCERG1, KCNN2, LGR5, FAM50A, TENM3, WDFY3, JAK1, DDX17, SST, PFKP, CCT3, AKR1B10, E2F2, PCP4, PNN, AMDHD2, LSM5, EPB41L3, CLIC4, UBR4,
MSANTD2, GOLM1, DOCK9, AHNAK2, LGR4, PLOD2, APLP2, USP22, ADAMTS5, TRIO, TENT4A, MAP7, IMPA2, CBX1, FOXF1, CDH17, MSL1, EGFL6, TGFBI, RGS5, IGF2BP3, ZBTB38, ZNF638, SLC7A1, TFF1,
WDR6, DYNC1H1, PDZRN3, FUBP1, NUP85, MMP12, PROCR, GAB2, PHIP, TPM2, ASPH, CCNL1, CSGALNACT1, PDE4D, FAM168B, CHGB, BNC2, DMXL2, SOX17, TM4SF20, ETS2, LAMA4, ZDHHC6, KRT20, DZIP1,
CEP55, GNG11, NEK9, TLE2, STON1, PDGFD, PDE10A, TFF3, EXOC7, PIK3R4, WIPF1, MMP3, TENT5A, COPB2, LIG1, GTF2IRD1, NOVA1, KANK2, CD93, LUC7L3, POSTN, IL17B, CPS1, INSR, NBPF10,
HNRNPR, SF3B1, DEFA6, RHOBTB3, STAP2, FARP1, CD40, ACTG2, KBTBD11, ACKR3, TSHR, PTGER4, GABRE, XPO1, FOXE1, HDAC4, KCNK3, MAGEA6, PITX1, ALDH1A3, SRSF5, HNRNPA2B1, SMC3, PLCB4, DEFA5,
CDC25B, GBP1, MATN2, MAGEA12, RERE, RBFOX2, RBM6, CTSZ, RSRP1, REG3A, ANGPT2, IRS2, PRPF8, EPHB2, EPN2, CDC42BPB, CALCA, GRIA2, KLK2, GALNT12, TUG1, BMP7, LIMCH1

Down-regulated or lower (245):
ACAT2 ACP5 ADH1B ADH5 ADIRF ADK AHSP ALB ALOX15B AMIGO2 ANXA1 ANXA4 APOBEC3G APOD AQP3 AQP9 ARG1 ARMCX3 ATF3 ATG3 ATP6V0D1 BAMBI BCL2A1 BEX3 BEX4
BGN BLVRB BPI C1R C3 C6 CA12 CA2 CAMK2N1 CASP8 CCL5 CCR5 CD2 CD300A CD3D CD48 CD52 CD58 CD59 CD69 CD8A CD9 CDH1 CENPU CFI
CHI3L1 CHP1 CHRDL1 CLDN10 CLEC3B CLIC5 CLMN CNIH4 COG2 COMMD8 CORO1A COX7A1 CP CPM CRBN CRIP2 CSTA CTSD CTSW CXCL10 CXCL12 CYB5A CYB5R1 CYP4B1 DEFA4
DENND1B DIPK1A DMAC2L DNAJB9 DNASE1L3 DYNLT3 EAF2 EIF5A ELOVL2 ETNK1 FABP5 FAM234B FAR2 FBXO3 FCGR2B FCGR3B FEZ1 FKBP1B FN1 FRZB FST FXYD3 G0S2 GABARAPL2 GABRP
GCHFR GEM GNLY GOLT1B GPER1 GPM6B GPR65 GUK1 GZMA GZMK HBD HDAC9 HILPDA HLA-DOB HLA-DQA1 HMGA1 HOPX HPGD HTRA1 ICAM2 IDH2 IFI27 IFI44L IFI6 IFIT5
IFITM1 IFITM2 IGFBP2 INHBA INPP4B IRF6 ISG15 ISG20 JCHAIN KAT2B KAZN KLRB1 KMO KRT14 KRT19 KRT23 KRT5 LCK LCN2 LITAF LPAR1 LPL LST1 LTF MAMLD1
MAOB MAP1LC3B MCOLN1 MICB MLF1 MMP1 MMP9 MOSPD1 MPC1 MPC2 MSMO1 MT1E MT1F MT1X MYBL1 MYL12A NDRG2 NEDD9 NPTX2 NPY1R NR2F2 NREP OSBPL8 PCSK6 PECR
PHLDA1 PLAAT4 PLEKHF2 PLS3 PRF1 PRKAR2B PRKCQ PTK2B PTPRZ1 PTX3 RAB29 RAI14 RASGRP1 RBM3 RFTN1 RGS4 RMDN1 RNASE1 RPA3 RRAS2 RSAD2 RTP4 S100A8 S100A9 S100P
SCGB2A1 SCNN1A SELENBP1 SELL SERPINA5 SERPINE2 SERPINF1 SLC15A2 SLC25A14 SLC30A1 SLPI SNCA SNX10 SPCS3 SQOR ST6GAL1 STAT4 SUGCT SUPV3L1 SYT1 TAGLN2 TARP TEX10 TF TFB2M
THBS1 THBS2 TMSB15A TPSAB1 TPSB2 TRIB2 TRIM8 TSNAX TSPAN7 TUBB2A TXNDC9 UBE2L6 UGCG UGP2 VAMP8 VCAM1 VWA5A XCL1 ZNF277 ZNF329
